Organism: Homo sapiens
Source: Enrichr library Sciplex Drug Perturbation Signatures 2025
Set type: genes differentially expressed after treatment with a drug or compound
Resource: https://jaspar.elixir.no/

Up-regulated or higher (499):
RSRC1, P4HB, PRKD2, RPL37A, SIL1, ZFYVE28, PABPC1, RBM28, EXOC2, CALR, RPS8, RPS2, MICAL3, TAF4B, PUM2, DGAT1, SUCLG2, BABAM2, FASN, ARHGAP35, PRKDC, ZCCHC7, NDUFA5, MYO9A, PLEC,
SH3D19, LMBR1, NAP1L4, TPI1, URB1, RABL6, MRPS14, KPNA4, PHYKPL, FOXP4, NCAM2, DEAF1, MTR, RYBP, GOLGA1, TM9SF4, CMC1, SMARCC1, PPP1R9B, POM121, RAPGEF1, ATOX1, CCT5, FBH1, RPL7,
ZFYVE16, RICTOR, SRSF11, RPS17, IMMP2L, CAP1, CISD1, PRKCSH, MND1, BDP1, UIMC1, CSNK1A1, KRT8, PDIA6, RPL31, RAD51B, GIT2, SLC25A33, GABPB2, SCMH1, PCGF6, STK40, LDLRAD3, DYNC2I1, TAF1,
NIBAN2, SSBP3, DENND5B, PSMB1, NALF1, RPAP2, CBX3, PGK1, IQGAP2, PAPOLA, KDM7A, RFWD3, SUMO2, NCOA3, ADGRV1, NLRP1, EHMT1, XPO1, KIFC3, VPS72, SLC38A2, RPSA, BMAL2, DSG2, KIAA0319L,
SMYD4, ADGRL1, GART, SLC25A5, BAG2, PRKCA, POLR3E, ST7L, CPED1, CHML, CSPP1, PTMA, RPS9, LIMA1, LOC112694756, PLEKHA2, RBM39, INTS8, CDKAL1, BLVRB, NR6A1, LNPEP, PFKFB4, DNAJC8, NCOA7,
HMBOX1, ANKLE2, FAU, KTN1, PPFIA1, AURKA, GSE1, TYW1B, PARD3B, SNX25, ANKRD28, CHCHD2, HPS1, CPEB1, RNF215, C1QBP, CDC42BPA, UBE2N, REXO2, RPL37, ZC3H8, CNNM2, LMTK2, HNRNPR, LYN,
RBM4, GCN1, PICALM, LDHA, PRP4K, R3HDM1, PTBP1, PDCD6IP, CAPZB, FERMT3, PLAGL1, CDC45, DHRS3, IRF3, QKI, ZFR, PNISR, STX18, ANTXR2, TTC17, EIF3A, TNRC6B, OSBPL3, PKP4, PKN3,
NEMF, ZMYND8, PHLPP1, ABCA3, HOOK3, PTDSS1, CSDE1, YWHAB, ANKRD17, GNB1, RSBN1, RPLP1, ZBTB20, MAP3K2, AMFR, LCLAT1, PCM1, CDC25C, SRGAP2C, PRIM2, RPL15, PKM, OSBPL8, RHAG, MAP2K5,
MACROH2A1, PCNX4, ATG10, DIP2B, TAOK3, TUG1, CANX, CDC16, ZEB2, CARD11, NONO, MNAT1, GTF2IRD1, ATP11B, EHBP1, EGFL7, CREM, PPP4R1, MBOAT2, MUSK, XIAP, MFGE8, HBG1, ABCF1, BACH2,
CDK5RAP2, PPP6R2, EXOC4, OGA, COX6A1, SRSF4, ZFAND6, BAG3, RPL34, ARHGAP18, NCOR1, MICAL2, RRP1B, IGF2BP1, SLC25A40, JPT2, MRM2, CAPZA2, TPT1, LARP1, METTL2A, REPS1, ILF3, SUGP2, PXDN,
RAD23B, ACSL3, BSG, GOLGA4, SRGN, LRCH3, GSTP1, RRP12, TMEM223, RSL1D1, P4HA1, TRIM33, SET, GOLPH3, KRT18, MTREX, SFXN1, CNTNAP2, SELENOF, TRAP1, HSP90AA1, QPRT, SUMF1, APOE, DCAKD,
SRRT, AHCYL1, LONP1, HDAC5, TMEM116, SCD, ATF7IP2, PPP1R8, FRYL, SORT1, DDX50, ABL1, RPS6KA5, RHOC, SOX6, PHACTR4, CKAP5, PUS7, SLC35A4, EEF2K, FARS2, SPIRE1, P2RX1, METTL2B, NAA25,
NUP54, TNFRSF1B, RPS14, MARCHF3, SNX8, ZNF586, MACF1, COX4I1, MYADM, PRDX2, ANAPC1, RORA, DNAJC6, CDK6, BCAS3, MAP4K3, EMC7, RPL18, KLHL22, ATP6V1A, TRA2B, CMIP, RPL7A, SNX29, ASCC3,
PLEKHM2, GOLPH3L, TPM4, RERE, RAB11FIP3, CDK13, RPL7L1, SRRM1, CRADD, SIN3A, TFAM, CAPNS1, ATAD1, RPLP0, TALDO1, SPATS2L, GPAT3, RUSC2, GMDS, SND1, UBTF, INSIG1, ACD, POLE, MBD4,
NPIPB4, BRD4, SMURF2, EEF2, COIL, MGA, RBM18, TRPC4AP, RPS21, CIZ1, RAB7A, CEP290, MLXIP, TSPAN5, POTEF, ABTB2, GLYAT, ANKRD13C, NAE1, MLEC, HSP90B1, ARID2, KCNQ5, CST3, XRCC2,
RAB10, XRCC5, CENPB, SMG1, SLC6A8, RC3H2, OSBPL9, METTL8, RBMX, CLASP1, DFFA, ENO1, OSTC, TEAD1, LETM1, RPL8, SNX1, SEC24A, STX3, EPRS1, GON4L, EPB41, TMCO1, DNAH14, TBCE,
SEC31A, SQLE, CCAR1, NDUFB9, AIG1, ZNF644, CALN1, RPS10, ACBD6, MICOS10, GIGYF2, RPLP2, MEF2A, CARM1, DNAJC11, SGO2, RPS5, USP54, TRNT1, TBC1D5, CMC4, MRAP2, PDPK1, RAB5A, ZNF292,
TUT4, KIAA1958, KLHL20, EIF3M, ENSA, YAF2, RPS13, ABI2, RAB3GAP2, AP2M1, RABEP1, ATRX, RPL10A, KMT2E, SGMS1, ADAM10, WDPCP, VPS41, PDE4A, MED13L, ARHGAP5, KDELR1, KIF1B, ADGRB3, MCPH1,
EFTUD2, SF3B3, HSPD1, WDR26, BCL2L13, EIF3I, THSD4, TLK1, RPL32, CAVIN1, LAPTM4B, RAB3GAP1, SYNCRIP, ELAVL1, ZNF652, SMIM44, MYO1D, TUBA1C, SLC25A37, ACSM3, TRMT2B, SRPK1, RDH13, ARHGAP12, GTF3C1,
ACER3, MDN1, SUPV3L1, PHF14, MCAM, UBE2G2, ZNF766, GLUL, POLK, RNF149, FAM53C, TSC22D2, H3-3B, AKAP9, DARS1, ABO, SUSD6, U2SURP, MYL6, DYNC1LI1, CDK19, FLNA, SNX9, TTF2

Down-regulated or lower (500):
ABCC1, ABHD18, ACACA, ACAP2, ACVR1, ADAM17, ADAMTS3, ADCY7, ADD3, AFDN, AFF4, AFG2A, AGO2, AGPAT4, AGPS, ALG3, ANK1, ANKRD11, ANKRD27, ANKS1A, ANP32A, AOPEP, AP3B1, APPBP2, APTX,
ARFGEF1, ARID3A, ARL15, ARPC2, ASH1L, ASH2L, ATAD2B, ATG5, ATP1B3, ATP2A2, ATP2A3, ATP2B1, ATP2B4, ATP5F1B, ATP7A, ATXN2, ATXN7L1, B4GALT1, BAZ2A, BAZ2B, BCAT1, BCL2L1, BCOR, BIRC6, BMPR2,
BRAF, BRCA1, BRIP1, BRIX1, BRWD1, BTF3L4, BUB1B, BUD23, BZW2, CAMTA1, CATSPER2, CBFA2T2, CBFA2T3, CBL, CC2D1A, CCDC12, CCDC18, CCDC57, CCT3, CD46, CDC123, CDC27, CDK4, CENPC, CENPU,
CEP170, CEP192, CEP295, CERS6, CHD1, CHD4, CHD8, CHKA, CHST11, CLIP1, CLTC, CNKSR3, CNOT1, CNOT10, CNOT2, COG5, COMT, COPA, CREB3L2, CRKL, CRY1, CSMD1, CTBP2, CTCF, CTDSPL2,
CTNNA1, CTNNBIP1, CTPS1, CUL5, CYRIB, CYTH3, DAND5, DCP2, DDX39B, DENND1B, DENND4A, DENND5A, DHDDS, DHX29, DHX34, DIAPH1, DIAPH3, DLG1, DLG5, DMXL1, DNA2, DNAJC7, DNAJC9, DPEP3, DPP8,
DTL, DYNC1LI2, E2F3, EIF3H, EIF4EBP1, EIF4G1, EIF4G3, EIF5B, ELL2, ELP2, EMC8, ENOX2, ERGIC1, ETFA, EXOC6B, EZH2, FAF1, FAM117A, FAM135A, FAM13B, FAM171A1, FAM222B, FANCI, FASTKD1, FAT1,
FBXL13, FBXL20, FBXO34, FDPS, FGF13, FHIT, FLNB, FNBP1, FNDC3A, FNDC3B, FOXJ3, FOXN2, FOXO3, GAB2, GABRG3, GATAD1, GBE1, GCLM, GDI2, GFOD1, GFPT1, GMPR, GNAQ, GNL2, GOLGA2,
GOT2, GPBP1, GPBP1L1, GPCPD1, GSPT1, GTF2H1, H4C8, HBA2, HBG2, HBZ, HIRA, HLTF, HMGCS1, HNRNPD, HOMER1, HOXB3, HP1BP3, HPCAL1, HYCC2, ICMT, IFRD1, IGF2BP2, IGF2BP3, IGSF1, ILRUN,
IMMP1L, INO80D, INTS6, INTS6L, IPO11, IPO7, IQGAP1, ITCH, ITFG1, ITGB3BP, JARID2, JMJD1C, JPT1, KANK2, KANSL1, KAT6B, KBTBD2, KDM2A, KHDC1, KIF14, KIF2A, KIF3B, KLHDC10, KNL1, KRI1,
KRIT1, LBR, LCORL, LHFPL2, LNPK, LRBA, LRRFIP1, LSM12, LSM14A, MAML2, MAP3K20, MAP3K4, MAP4, MAPK1, MAPK14, MARK4, MBD5, MBOAT7, MBTD1, MCM3AP, MDM2, MEF2C, MEIS2, MELK, MGAT5,
MICU1, MINDY2, MKI67, MLLT10, MOB1B, MOB3B, MRPS5, MRTFA, MSANTD2, MSN, MTCH2, MTERF1, MTF2, MTIF2, MVD, MYO19, MYO3B, MYO9B, N4BP2L2, NAA35, NBAS, NCALD, NCAPG, NCKAP1, NCOA1,
NCOR2, NDUFAF2, NEB, NEDD4L, NEK1, NFAT5, NFE2L2, NFIA, NIPBL, NME7, NR3C1, NRAS, NSD1, NSD2, NSD3, NUDCD3, NUF2, NUP98, NUSAP1, ODF2, OGDH, OGT, OLA1, OPA3, OSBPL6,
OXCT1, PACSIN2, PAFAH1B1, PAFAH1B2, PCDH9, PDS5A, PDSS2, PGPEP1, PHTF2, PIP5K1A, PJA2, PLCL1, PMEPA1, PNPLA8, POGZ, POLA2, POLE2, PPIB, PPIG, PPIP5K2, PPP3CC, PPP6R3, PRKRIP1, PRPF40A, PRR14L,
PRRC2A, PRRC2C, PSMD5, PSME4, PTBP3, PTGER3, PTK2B, PTPN12, PTPRC, R3HDM2, RAB27A, RABEPK, RABGAP1L, RAD18, RAI14, RANBP10, RANBP9, RAP1GDS1, RAPGEF2, RARS2, RB1CC1, RBBP4, RBM12B, RBM15, RBM19,
RBM20, RFX2, RHBDD2, RHEB, RNASE1, RNF130, RNF157, RNF168, RNF217, RNGTT, RO60, RPL23A, RPL27A, RPS6KA3, RREB1, RTN3, S100PBP, SACK1A, SACM1L, SAE1, SAMSN1, SBF2, SCFD1, SCFD2, SCN9A,
SEC11A, SEC14L1, SEC24D, SEC63, SEMA3A, SERINC5, SESN2, SETD5, SLC10A7, SLC19A1, SLC25A12, SLC25A16, SLC25A21, SLC27A4, SLC2A13, SLC2A3, SLC35D4, SLC39A3, SLCO2B1, SMC1A, SMYD3, SNRPD2, SNX19, SOS1, SOX5,
SPATS2, SPECC1, SPIDR, SPTBN1, SREK1, SRPK2, SSH2, SSRP1, ST3GAL2, STAG2, STAT3, STAT5A, STK24, STRBP, SUSD1, SUZ12, SYNGAP1, SYNJ1, SYNRG, TAB2, TANGO2, TANK, TAPBP, TBC1D4, TBP,
TENT2, TET3, TFCP2, TFPI, THEM4, THUMPD2, TIMP1, TMED10, TMEM135, TMEM165, TMEM167A, TMEM59, TNFAIP8, TNFRSF10A, TNIK, TOMM20, TOP2A, TRAPPC10, TRAPPC12, TUBGCP3, TWSG1, TXNL1, TYK2, UBA6, UBE2K,
UBE2R2, UBE3C, UBE4A, UBP1, UBR1, UBXN4, UGGT1, UNC13D, UPF3B, USP24, USP25, USP32, USP34, USP8, USP9X, UVRAG, VAPA, VDAC2, VPS13B, VPS13C, VWA8, WASL, WDFY2, WDR33, WDR44,
WRN, WSB1, WTAP, WWOX, YES1, YIPF4, YWHAG, ZBTB35, ZC3HAV1, ZCCHC10, ZCCHC2, ZDHHC14, ZFAND3, ZFPM2, ZFYVE9, ZNF146, ZNF207, ZNF326, ZNF397, ZNF445, ZNF609, ZNF800, ZNF804B, ZRANB2, ZYG11A

Set: K562 PREDNISONE 100NM 24H
